Tobramycin-40 mg/kg in Saline-Rat-Kidney-5d
Rattus norvegicus, Enrichr library DrugMatrix

Set type: genes differentially expressed in rat or human cells and tissues after a compound
Resource: https://ntp.niehs.nih.gov/drugmatrix/

Up-regulated or higher (302):
Gclc, Hacl1, Tmem82, Anpep, Olfml1, Fgfr2, Gldc, Cxcl11, Rbp1, Haao, Rack1, Pttg1ip, Plod2, Eef2, Hk1, Plcg1, Pgrmc1, Rps6, Psmd6, Entpd4, S100a1, Igfbp5, Dst, Acsl1, Slc25a20,
Tmed4, Slc31a2, Dpyd, Fh, Smad5, Nfe2l2, Atp1b3, Adam10, Rps15, Rab17, Pip4k2c, Pbld1, Calm3, Cpt1a, Gnmt, Slc6a12, Sec11a, Tst, Glyatl2, Rab11a, Rab5if, Rnpep, Anxa5, Arf5, Suclg1,
Klhdc8a, Atp5f1d, Sf3b2, Acaa1b, Cd63, Cotl1, Ptgds, Agtrap, Uhrf2, Pold4, Maf, Rpl6, Ppp3r1, Popdc2, Snn, Shb, Hp1bp3, Pitpnb, Wls, Adam15, Slco4a1, Fbp1, Ctbp1, Ctsd, S100a4,
Nlgn2, Cnnm3, Tmem252, Mogs, Ehhadh, Mfn2, Ethe1, Map4k3, Faap24, S100a16, Tbc1d10a, Ppfibp1, Clcnka, Slc25a3, Pck1, Slc3a1, Csrp1, Agxt2, Use1, Ephx2, Vdac2, Slc25a10, Canx, Plau, Cs,
Napa, Serp1, Rpsa, Nr1d2, Dcn, Ppfia4, Slc25a30, Nudt7, Hadhb, Tmlhe, Cltrn, Cyb5a, Rpl39, Lgals3, Pdia3, Ttyh3, Eml2, Cyp26b1, Ppp1cb, Isyna1, Mal2, Cyp2e1, Timm44, Brox, Mllt6,
Kiaa1191, Churc1, Rab6a, Ibsp, Ezr, Ces1c, Pan3, Crot, Mtarc2, Spp2, Cdh1, Acaa2, Tspan12, Cdipt, Gpm6a, Fmo1, Ccl6, Srsf5, Sostdc1, Gpx3, Gamt, Gk, Kctd6, Retsat, Adtrp,
Srrm2, Txnip, Hand1, G0s2, Tjp2, Amfr, Map3k12, Ptger3, Pts, Ldhal1, Irf7, Acox1, Anxa1, Sypl1, Ahcy, RGD1564906, Vdr, Litaf, Hfe, Ldha, Plat, Ip6k1, Cib1, Ankrd13c, Hnrnpk,
Comt, PTHR1, Rpl10, Glul, Wdr13, Tpt1, Tmbim6, Rnf181, Col18a1, Acadl, Psme2, Gdf15, Pccb, Guk1, Bsg, Mrpl15, Ftcd, Chmp5, Nlrp6, Dram2, Cxcl10, Nudt21, Arf4, Sdcbp, Gclm,
Tspan8, Emc3, Atp5pb, Pmpca, Mgll, Ptcd3, Itpr3, Slc13a2, Cavin1, Hprt1, Slc22a1, Hao2, Tmem178a, Thada, Nr3c2, Smim7, Wnk1, Znrf1, Epcam, Ghdc, Hadh, Stx7, Tprg1l, Mrfap1, Kti12,
Hspb6, Amacr, Hmga2, Slc27a2, Decr1, Capg, Clic4, Rap1gap, Nrbp2, Srsf11, Acadm, Slc22a12, Tacstd2, Mecom, Acads, Cdc42, Hip1, Ptpa, Cox5a, Itm2c, Slc22a5, Ppm1b, Nop53, G3bp2, Pklr,
Acadvl, Rps11, Hnmt, Slc7a12, Slc4a11, Cdc42bpb, P4hb, Ranbp1, Cdc50a, Pgam1, Hspa8, Hspa4, Plpp2, Sephs1, Ephx1, Akr1b1, Nudt4, Rbpms2, Shisa5, Scarb1, Gpr21, Pebp1, Gadd45a, Gpx2, Nedd8,
Nherf1, Oplah, Vnn1, Furin, Rheb, Pah, Sulf2, Mmrn2, Eif2s1, Pfdn5, Aph1a, Tubb5, Plpp3, Maf1, Mpc1, Pnpla2, Spp1, Egf, Kank1, Slc38a2, Lrpap1, Bpnt1, Pole4, Swi5, Fth1,
Rnh1, Mpst

Down-regulated or lower (298):
Aadat, Abhd17c, Abtb2, Acss2, Acy1, Adh1c, Adss2, Akap17a, Akr1a1, Akr7a3, Alas2, Alb, Aldh6a1, Anapc5, Anp32a, Ap2m1, Apoc1, Araf, Arl2bp, Arpc1a, Atp1b1, Atp5f1a, Atp5f1c, Atp5mc1, Atp5mc3,
Atp5mf, Atp5po, Atp6ap2, Atp6v0b, Atp6v1c1, Bag3, Banf1, Bkgd, Bmal1, Bri3, Btf3, C13h1orf115, C1qbp, Ca2, Calb1, Ccn2, Cd302, Cd74, Ceacam9, Cept1, Cfl1, Chchd3, Chst10, Clybl, Cndp1,
Coa5, Col4a5, Col6a3, Cops6, Cops9, Cox19, Cox7b, Cpeb4, Crtap, Cryz, Csde1, Ctsh, Cuta, Cx3cl1, Cxcl12, Cyp4a8, Dao, Dcxr, Ddc, Ddit4l, Defb1, Dnajc15, Dpp4, Dus1l, Dusp2,
Dusp7, Eef1b2, Ehd1, Eif3a, Eif4g2, Eps8, Esd, Etfb, Etnk1, Fads1, Fads3, Fam120a, Fbln5, Fkbp5, Flna, Fmo3, Fn3k, Fuom, Fxyd2, G6pc1, Galm, Galnt11, Gatm, Gc, Ggh,
Glod5, Gnpnat1, Gnptg, Gpha2, Grhpr, Grn, Gsta2, Gsta3, Gstp1, Gstt3, Gucy1b2, Herpud1, Hexa, HIAT1, Hmgn1, Hmgn3, Hnrnpm, Hp, Hspa5, Hspbap1, Hspe1, Idh3g, Igsf11, Il33, Inmt,
Irf2bpl, Katnbl1, Kcna2, Khk, Klf9, Klk1b3, Pnp, Kmt2b, Kmt5a, Krt7, Lactb2, Lage3, Lamp1, Lgalsl, LOC103690178, LOC685548, LOC690109, Lrp2, Ltbp4, Ltn1, Luc7l2, Lypla2, Manf, Mbd3, Mgat4b,
Mgp, Micos10, Mif, Mrpl16, Mrpl27, Mrpl28, Mrps12, Mrps16, Mrps23, Mrps33, Msl3, Msmo1, Msrb1, Muc17, Nat8f3, Ncbp1, Ndrg1, Ndufa3, Ndufa5, Ndufaf7, Ndufaf8, Ndufb5, Ndufb7, Ndufb8, Ndufs2,
Ndufs7, Nit2, Nnt, Nr0b2, Nrep, Nudt16l1, Ola1, Pacc1, Palm2akap2, Park7, Parp16, Paxx, Pcbp1, Pcolce, Pdcd6ip, Pecr, Perp, Pgap6, Pgk1, Pitrm1, Ppp1ca, Ppp1r12c, Prdx1, Prdx2, Prodh2,
Prph, Psat1, Psmd2, Psmd3, Psmd4, Psme1, Psph, Ran, Rapgef5, Rbis, RGD1563521, RGD1565157, Rhoa, Rida, Rin2, Rnf5, Rnps1, Rpl23, Rpl29, Rps17, Rps19, Rps3a, Rps8, Rrp7a, Rtcb,
Rtl8a, Samm50, Sat2, Scoc, Sdhb, Selenbp1, Selenof, Selenop, Serf2, Sert1, Sesn1, Sfrp2, Slc16a1, Slc22a18, Slc25a33, Slc29a3, Slc4a4, Slc6a8, Slc7a7, Slc7a9, Smagp, Smpd1, Snw1, Snx6, Sod1,
Son, Sorbs1, Sparc, Spsb1, Sptbn1, St3gal5, Stat3, Sult1c2a, Tagln2, Taldo1, Tcea3, Tff3, Tfrc, Tgm2, Tgoln2, Thnsl2, Timm13, Timm8a1, Tln2, Tm9sf2, Tmed9, Tmem205, Tmem39b, Tns1, Trak1,
Trappc1, Trappc2, Trim35, Tsc22d1, Tsc22d3, Tsc22d4, Tsku, Txn1, Uap1l1, Ufsp2, Umod, Uqcrc2, Uqcrh, Urod, Vim, Vps51, Wbp2, Wdfy1, Wsb2, Yme1l1, Zc3h15-ps3, Zfp36l2, Zfp638
